Organism: Homo sapiens
Source: Harmonizome dataset CM4AI KOLF21J CRISPRi Gene Perturbation Atlas
Set type: gene perturbation
Association: gene-gene perturbation associations by differential expression of gene A following perturbation of gene B
Measurement: gene expression by RNA-seq

Increased expression (258):
C5AR2, DCAF4L1, SIRPB2, CBLN3, AQP7, WFDC13, FXYD3, PAX5, F5, PALMD, ZPLD1, ANKRD33, NTRK2, COL19A1, CAPN14, KLHL33, SLC34A3, TMEM176B, NELL1, GAD1, RFPL3, VN1R1, ARHGAP40, PACRG, TSHZ1,
RPS21-DT, GAD2, TMC3, CRYGA, ERFE, GATA2, NMBR, CTRC, LILRA6, SLC6A7, NLRP10, CARD16, NANOS3, CD1C, CELF6, ZNF503, KLRK1, CLEC5A, ENTHD1, IGFL3, WDR87, MROH2B, DNASE1L2, PAX6, SPRR1B,
OR13C3, LYVE1, GABRA6, TNFSF18, GPR26, PTH1R, PDE7B, TPSD1, LRRC53, C19orf67, TNFRSF4, LRRC52, PDYN, PRODH2, TM4SF1, CXorf65, CCL5, MFAP4, INHBE, LRRC8C-DT, FOXC1, FOXC2, OR52E5, UGT2B4, ARL14EPL,
DRC5, ACE2, PNPLA1, PLEK2, ARHGAP15, PAPOLB, ADRB3, IFIT1B, ZNF593OS, CBY2, CFAP206, ELOA2, DIPK1C, CCDC187, DEPP1, GPX5, RHCG, PDC, MPPED1, ALG10B, CDX1, PCDHA2, IL12RB1, DDX43, PRB1,
TBX21, SLC22A10, SRL, TSSK4, SBK3, CCIN, IFIT2, TUBA3D, PGLYRP2, APOBEC4, RNF113B, TLR8, MTMR1, NPIPB9, OR51B5, DSG1, CLEC3A, TRIM63, SIX2, NAA11, LRRC46, PSORS1C1, HHATL, PAGE2B, SLITRK2,
CLIC3, IL21R, FIBIN, PRR23A, GLTPD2, SERPINA6, VWA3B, KCNN4, ISL2, APOL6, ANKRD2, BIN2, NUTM2B, HHLA2, ANKRD37, PCDHGB2, ZNF366, KRTAP5-10, LRRC32, DNAJB13, CLEC7A, ZMYND10, ERICH4, OR56A4, ELANE,
C18orf63, CDC20B, TOPAZ1, TRIM29, CTAGE15, RAB36, CHI3L1, SLC6A20, MNX1, PITX1, GALP, JCHAIN, GPT, LGALS4, GOLGA8M, TTC22, C22orf31, SERTM1, PSMB5, MPP4, MRC1, PRDM12, DIO3, OR4D9, CATIP,
MMP12, AICDA, OR51I1, RTP3, CHRDL2, RBM20, FCRLB, DNAH8, NEUROD2, IL27, LAMB4, TRDN, SLFN5, TMCC3, IDO2, MSC, LRRC36, MYADM, CCNH, SCAF4, CFAP92, CENPN, CD99, MOGAT1, LOC730098,
MSRB3, PELO, RPS5, MAN1B1, MEAF6, B3GNT8, SLC25A24, NDUFS7, SEL1L, INSC, DTD2, PDIK1L, PRRT3, KIF26B, ENTREP1, PRSS8, IARS1, DVL1, TPST2, FAM222B, CA9, TEX19, TSHZ3, MSANTD4, ADSS1,
IGSF8, DYNC1H1, ZDBF2, ATP6V0D1, ACBD3, NPAS3, PCDHA5, AKAP19, EIF2S1, EPHA2, POLE3, HSP90AB1, CRYM, SLC5A5, USP33, ACSS3, SPACA6, SMARCD2, MPV17, RBM11, WFIKKN1, RAB39B, MYBL2, IFITM1, GSKIP,
BMAL1, ADISSP, ANG, POTEJ, YES1, MOSPD1, TMX3, ZNF224

Decreased expression (131):
- PLCD4 (phospholipase C delta 4)
- CIMAP2 (ciliary microtubule associated protein 2)
- LAT (linker for activation of T cells)
- SPINK13 (serine peptidase inhibitor Kazal type 13)
- PCDHGA11 (protocadherin gamma subfamily A, 11)
- PRIMPOL (primase and DNA directed polymerase)
- TP53INP1 (tumor protein p53 inducible nuclear protein 1)
- TDRD7 (tudor domain containing 7)
- KIAA2012 (KIAA2012)
- SLC39A4 (solute carrier family 39 member 4)
- CIMAP1D (CIMAP1 family member D)
- HIF1A (hypoxia inducible factor 1 subunit alpha)
- CRYGB (crystallin gamma B)
- MRPL20 (mitochondrial ribosomal protein L20)
- CYP27B1 (cytochrome P450 family 27 subfamily B member 1)
- TSKS (testis specific serine kinase substrate)
- CA1 (carbonic anhydrase 1)
- OR2B6 (olfactory receptor family 2 subfamily B member 6)
- SAPCD1 (suppressor APC domain containing 1)
- ABCA9 (ATP binding cassette subfamily A member 9)
- LTB (lymphotoxin beta)
- FAM186A (family with sequence similarity 186 member A)
- PCDHB10 (protocadherin beta 10)
- PCDHA3 (protocadherin alpha 3)
- ZNF436 (zinc finger protein 436)
- ZNF284 (zinc finger protein 284)
- CRTC1 (CREB regulated transcription coactivator 1)
- DNAJC5G (DnaJ heat shock protein family (Hsp40) member C5 gamma)
- CTRL (chymotrypsin like)
- CCPG1 (cell cycle progression 1)
- PHOSPHO1 (phosphoethanolamine/phosphocholine phosphatase 1)
- ETNPPL (ethanolamine-phosphate phospho-lyase)
- NCOA2 (nuclear receptor coactivator 2)
- HSD17B2 (hydroxysteroid 17-beta dehydrogenase 2)
- FAM209A (family with sequence similarity 209 member A)
- CRHR1 (corticotropin releasing hormone receptor 1)
- UBXN10 (UBX domain protein 10)
- KCTD18 (potassium channel tetramerization domain containing 18)
- TMEM255A (transmembrane protein 255A)
- STRC (stereocilin)
- CCDC152 (coiled-coil domain containing 152)
- ARHGAP20 (Rho GTPase activating protein 20)
- SPTSSB (serine palmitoyltransferase small subunit B)
- GPATCH2L (G-patch domain containing 2 like)
- CAPZA1 (capping actin protein of muscle Z-line subunit alpha 1)
- SLC25A13 (solute carrier family 25 member 13)
- TNFAIP6 (TNF alpha induced protein 6)
- TAOK2 (TAO kinase 2)
- MYO1H (myosin IH)
- OPLAH (5-oxoprolinase, ATP-hydrolysing)
- RAPGEFL1 (Rap guanine nucleotide exchange factor like 1)
- KCTD6 (potassium channel tetramerization domain containing 6)
- PXN (paxillin)
- FAM149B1 (family with sequence similarity 149 member B1)
- TRMT5 (tRNA methyltransferase 5)
- SEZ6L2 (seizure related 6 homolog like 2)
- PIP5K1A (phosphatidylinositol-4-phosphate 5-kinase type 1 alpha)
- ZNF624 (zinc finger protein 624)
- RAB40A (RAB40A, member RAS oncogene family)
- SLC16A8 (solute carrier family 16 member 8)
- MICAL2 (microtubule associated monooxygenase, calponin and LIM domain containing 2)
- JPH2 (junctophilin 2)
- C1orf54 (chromosome 1 open reading frame 54)
- ATL1 (atlastin GTPase 1)
- EIF4G3 (eukaryotic translation initiation factor 4 gamma 3)
- TRIM72 (tripartite motif containing 72)
- C10orf105 (chromosome 10 open reading frame 105)
- PTX3 (pentraxin 3)
- POU2F3 (POU class 2 homeobox 3)
- FOXP2 (forkhead box P2)
- TMEM168 (transmembrane protein 168)
- NKX3-1 (NK3 homeobox 1)
- FHOD1 (formin homology 2 domain containing 1)
- ATR (ATR checkpoint kinase)
- RALGAPB (Ral GTPase activating protein non-catalytic subunit beta)
- ST8SIA5 (ST8 alpha-N-acetyl-neuraminide alpha-2,8-sialyltransferase 5)
- ATAT1 (alpha tubulin acetyltransferase 1)
- TGIF2 (TGFB induced factor homeobox 2)
- SPTBN1 (spectrin beta, non-erythrocytic 1)
- EIF3A (eukaryotic translation initiation factor 3 subunit A)
- ZNF133 (zinc finger protein 133)
- DNAJC28 (DnaJ heat shock protein family (Hsp40) member C28)
- ZPBP (zona pellucida binding protein)
- LRFN5 (leucine rich repeat and fibronectin type III domain containing 5)
- CFAP74 (cilia and flagella associated protein 74)
- MXD1 (MAX dimerization protein 1)
- CEP68 (centrosomal protein 68)
- MKNK1 (MAPK interacting serine/threonine kinase 1)
- CSMD1 (CUB and Sushi multiple domains 1)
- MAT2A (methionine adenosyltransferase 2A)
- KLF3 (KLF transcription factor 3)
- MAP2K3 (mitogen-activated protein kinase kinase 3)
- CNTLN (centlein)
- TBKBP1 (TBK1 binding protein 1)
- PAF1 (PAF1 component of Paf1/RNA polymerase II complex)
- NCKAP1 (NCK associated protein 1)
- GOLT1B (golgi transport 1B)
- ARHGAP6 (Rho GTPase activating protein 6)
- CCNE2 (cyclin E2)
- CEP192 (centrosomal protein 192)
- APP-DT (APP divergent transcript)
- PHACTR4 (phosphatase and actin regulator 4)
- NEURL4 (neuralized E3 ubiquitin protein ligase 4)
- RABEP1 (rabaptin, RAB GTPase binding effector protein 1)
- YJU2 (YJU2 splicing factor homolog)
- POC5 (POC5 centriolar protein)
- TONSL (tonsoku like, DNA repair protein)
- ZCRB1 (zinc finger CCHC-type and RNA binding motif containing 1)
- ME3 (malic enzyme 3)
- XNDC1N (XRCC1 N-terminal domain containing 1, N-terminal like)
- ECSIT (ECSIT signaling integrator)
- PHYHD1 (phytanoyl-CoA dioxygenase domain containing 1)
- C3 (complement C3)
- PRODH (proline dehydrogenase 1)
- DNPEP (aspartyl aminopeptidase)
- PPP4R4 (protein phosphatase 4 regulatory subunit 4)
- MTIF3 (mitochondrial translational initiation factor 3)
- RASA2 (RAS p21 protein activator 2)
- PLEKHA3 (pleckstrin homology domain containing A3)
- ZNF783 (zinc finger protein 783)
- PIK3R4 (phosphoinositide-3-kinase regulatory subunit 4)
- RBP1 (retinol binding protein 1)
- NDUFAF5 (NADH:ubiquinone oxidoreductase complex assembly factor 5)
- PHYKPL (5-phosphohydroxy-L-lysine phospho-lyase)
- TMSB15C (thymosin beta 15C)
- AP1G2 (adaptor related protein complex 1 subunit gamma 2)
- PLPP1 (phospholipid phosphatase 1)
- LRRC8A (leucine rich repeat containing 8 VRAC subunit A)
- SESTD1 (SEC14 and spectrin domain containing 1)
- ATP2A3 (ATPase sarcoplasmic/endoplasmic reticulum Ca2+ transporting 3)
- TGFB2 (transforming growth factor beta 2)

Gene list: ACOT2
acyl-CoA thioesterase 2. This gene encodes a member of the acyl-CoA thioesterase protein family, and is one of four acyl-CoA hydrolase genes located in a cluster on chromosome 14. Alternative splicing results in multiple transcript variants. [provided by RefSeq, Jan 2012] (NCBI Entrez Gene Database, 10965)
